Organism: Mus musculus (genes given as human orthologs)
Source: Harmonizome dataset RummaGEO Gene Perturbation Signatures
Set type: gene perturbation
Association: gene-gene perturbation associations by differential expression of genes across RNA-seq samples from NCBI GEO
Measurement: gene expression by RNA-seq

Increased expression (551):
FOS, TOM1L2, MCL1, DYRK1B, ZNF142, RBM48, BCOR, WDR1, HSD17B11, CNPPD1, TOMT, NBR1, MIDN, ENPP1, GPR22, ADAMTS10, USP28, POU3F2, HARBI1, KAT5, NRDE2, CDC42EP1, ZNF112, ABTB1, LMBR1L,
DVL2, ITPRIP, RNF44, OPTN, EGR1, FOXO3, TIMP4, WDR91, ZSCAN25, YPEL4, LSM14B, TSPYL1, IRAG1, TRAF5, WDR81, TGFB1I1, CASC3, AP3D1, CERS4, FIGNL2, UBALD1, FKBP15, YPEL1, FOSL2, FZD7,
NEURL3, TTC33, NEB, FNIP1, P2RX7, C6orf132, SLC26A4, ASB2, KDM5B, PIM1, JUNB, FLNA, BTG2, FAM131A, CTNS, ZFP36, DUSP26, LORICRIN, GLIPR1, NAB2, RNF19A, ZNF35, KDM5A, EGR3, MTUS1,
MLXIP, C12orf71, TLCD5, RNF167, KIF18B, ZNF221, SDC4, OLFML2A, DLG4, CDK19, SEMA4C, LIF, RFX5, CTDSP2, DKK1, PALMD, METTL27, ADO, TMC8, TSC1, CREBRF, LEF1, MICALL2, TNFAIP2, HS6ST1,
NFKB1, FBXO32, AP4M1, MOB3A, ZC3H4, ZBTB39, KRABD3, TSHZ1, DYNLT2, MAP2K7, GOLGA2, CFAP45, DISP3, SNN, KCNH4, BHLHE40, TXNIP, EDN3, IER3, ZFP36L2, KLF11, GGNBP2, YIPF3, BBC3, BAIAP2,
PLEKHG2, EMP1, RALGDS, CCNG2, CHERP, CIRSR, GABBR1, PPM1D, RPS6KA5, NOTCH2, PPP1R18, C20orf144, ING5, FBXL12, PNRC2, HR, SUN2, ARHGEF18, BRPF3, AIM2, ZNF367, ZNF496, PPP1R13B, SNX5, KIF24,
JADE2, TPCN2, KLF5, ZSCAN2, KDM3A, NUB1, ZYX, ENC1, MSL2, ATG2A, ZNF831, PDE4A, DCP1B, MXD4, OTUD5, NEMP1, CARD10, IRAK4, FBXO25, ZNF217, POLD3, STBD1, ZFYVE1, ZBTB2, PTPN23,
PLEKHG5, RRAD, TMEM62, TCP11L2, GEMIN8, SOX8, CMTM6, TAF1B, ARV1, WDR48, FLCN, TTC17, RMP64, UNK, TIMELESS, RRP8, CRBN, FZD5, PTGR3, SSTR2, DUSP5, TRAF1, WDR59, ZFYVE26, PIK3C3,
LPIN1, CAMK2N1, ZNF212, SIPA1L2, CNN2, HJURP, KDM4B, ZNF512, PER1, EPC1, BIRC2, FAM78B, RASGEF1A, RBM33, NPAT, SPRY1, IGHMBP2, PLAT, LRRN4CL, SCUBE3, KLHL24, PKD1, AMIGO1, ACVR1B, PIP4P1,
KLF7, GFRA2, MED15, WDR62, NHERF4, ATG12, CHMP1B, EXT1, GPR75, CXXC4, TBL2, SH2B3, MYADM, OMP, IP6K1, TTC38, CARD6, IL6, NAA40, PPFIBP2, ERI2, TMEM209, ACTG1, B3GALT4, FRAT1,
BAIAP2L1, PHLDA1, FBXL3, SIK3, ZNF7, RHEBL1, TAF8, PNRC1, SCML4, BCL10, SPRY2, TNRC18, C10orf62, KLF9, VPS18, STOML1, ZNF282, ENDOV, DNAJB5, SPRED3, KSR2, EPS15L1, OSBPL2, TMBIM1, GPR146,
BMF, KIF26A, CREBL2, GNPDA1, USP3, ZNF740, USP19, MIDEAS, OGA, KLF10, CEP44, MASTL, SYNGAP1, ARHGAP31, SNX30, ZNF3, TNIP1, LIN52, WASF2, DAPP1, TONSL, ACVR2B, ZKSCAN7, B3GALNT1, SGK1,
RNF138, RAD52, BIN3, GNL2, NPAS4, CNNM2, HMGXB4, SLC19A1, ARID3A, TAX1BP1, GRAMD4, TWNK, MEF2D, GAB2, FOSB, NR1D1, ZXDC, ANGPT2, TBKBP1, PLEKHO2, LAMA5, FOXK1, C2orf68, SERTAD1, FZD6,
GRHL2, CCDC134, CLASRP, CCDC92B, HHEX, ARL14EPL, IRS2, CCL2, SAMD5, TRIM8, IL17RA, LMBRD1, ANKRD54, SPRED1, TAL1, TP53INP1, CASP2, NCAPD2, SEMA3A, THBS1, SH3PXD2A, KLF6, DDN, PIK3IP1, NR4A3,
ZFP28, AKAIN1, ATG13, RBM5, PARD6B, NADSYN1, PDE1C, SOX4, TSHZ2, RPS27A, VEPH1, MLLT6, F2RL2, DHX40, AZGP1, VAMP1, DUSP4, CHST15, ZBTB46, PAIP2, ITGBL1, VASN, CDCA5, GABARAPL1, PPP1R26,
TMEM121B, SLC43A1, KDSR, BDKRB2, TMEM86A, CRACR2A, CYB561A3, MTMR14, TMEM186, PTGIR, CIT, USP27X, TCIRG1, MED12, ARID5A, RNF169, ST6GAL1, ZBTB1, MNT, SYVN1, CHCHD5, DUSP2, GIGYF1, UNKL, B3GNT8,
MAFF, KCTD11, HACL2, RMND5A, ZNF169, CSNK2A2, ZNF473, OSBPL9, FRAT2, MKS1, EZH1, TBC1D15, CYB561D1, TICAM1, PDCD4, YPEL2, ZFP37, SOCS2, AKAP6, DUSP3, OR51C1, MAP3K1, KBTBD2, PMP22, ARRDC3,
TMEM177, TAF1A, IRAK2, ANKS3, INAFM2, DGKE, CBARP, GID4, BSDC1, TDP2, CCDC9B, DORIP1, SLC9A8, GPR12, ZC3H6, BCL7B, AGO4, AHNAK, ZNF532, REST, ZBTB44, PRKN, HECA, AKAP5, MBD1,
EIF4B, CISH, GPBP1L1, TRIT1, AP5Z1, CNNM3, CCDC28A, ACSBG1, ADCY10, MYCN, LRRCC1, RNF103, UROC1, SSTR3, SCRT1, NIPAL3, MX1, DNASE2B, COQ8A, IRF2, LEMD3, DMAC2, GNS, SLC9A1, TBX2,
LETM2, TLE3, SNX13, NEMP2, KDM6B, PCNX2, GTF2H1, ZSWIM4, SLC30A1, KANSL1, LIMA1, RETREG3, CDKN2AIP, RNF114, ETS2, TMEM51, FHL3, TMEM252, RCCD1, DTL, EGR2, NR4A1, MAFK, CLCN6, SLC25A25,
PDP1, UBALD2, LHX1, LRFN4, ATG14, PDLIM7, PLEKHF1, ZNF608, RICTOR, DUSP6, GOLGA5, FBXO8, ZNF655, SLU7, CCDC191, LZTFL1, STX5, GLA, AKAP12, TPM4, ABCA1, ZNF394, ILF3, RXRG, FAM187A,
ZFHX2, RELB, HBP1, SKIL, CSRP1, FBLIM1, LURAP1L, ATXN2L, LAMA4, ARC, JMY, MXD1, ZNF423, LPAR2, NADK2, ZNF346, RNF225, PRKAB2, ULK1, PCMTD2, NATD1, POLI, FOXJ3, SRF, MIA,
SLC37A1

Decreased expression (472):
TSLIG3A, NECTIN4, MTMR7, AURKA, TIGAR, MKNK2, PHF10, BRD3OS, CTHRC1, GRHL3, HPDL, ASF1B, POMT2, BAMBI, DBR1, ERG28, UPF1, WDR6, AP2A1, SQLE, EYA3, HSPA14, SERP1, RABL6, NRF1,
AACS, PODNL1, SARM1, NREP, NR2C2AP, UBE2G1, PITPNM1, NACAD, ORMDL3, UBE2N, CEND1, BLTP3A, SEPTIN8, TTYH3, TTL, IDH1, TSKU, ATMIN, PPP1R8, SLC16A3, METTL9, GALNT3, CIART, TXNDC5, RAB1A,
POLR2L, GRWD1, SNX18, DRGX, CASP3, USP46, MAPRE1, MID1IP1, DCAF7, SLC25A33, CHAC2, CCDC92, MTHFD2, TSLIG1, FKBP11, DAG1, MTAP, CLNS1A, PPME1, MAN1B1, SHB, SLC19A2, GPAA1, ARL1, CANT1,
MTA2, SYT17, CLN8, HK2, FAM171A1, GPN1, RHOU, CCDC85C, GATA3, POMGNT1, TMEM132A, OTUB2, ACTR5, UCHL3, MAP6, DAXX, CLIC4, UBAP2L, MLXIPL, SDHAF4, TLCD2, LACTB, ESYT1, GCN1, TRMT9B,
JPH3, SEL1L, BTG3, JMJD6, YWHAH, FAM217B, UNC119B, ADM2, TBC1D20, ABCA2, CDR2, PALLD, RAP2A, KLHL42, GPAT3, ID1, CEP128, RUMY1, SOD2, CDC42SE2, UBE2D2, MTRES1, ZNF706, ATF4, SAR1A,
ZDHHC8, CNOT8, NOL4L, MVB12B, CDC42, SMTNL1, NAAA, FEN1, DAZAP2, PRR12, GNA12, UBE2L3, GPD1L, G3BP2, ACSL1, ARL4A, TMEM248, HSPG2, GATC, APCDD1, PYGO2, ISG20L2, PNPLA3, NUDT5, CNFN,
TSC22D3, NADK, PELO, BUB3, ADAM15, NUDCD3, STRIP1, NPTXR, B4GALNT4, PIEZO1, STK32A, PCSK6, AKT2, HMOX1, PAWR, SLC25A29, NFIL3, SMG8, HNRNPC, DHCR7, CDK2AP1, MCTS2, STARD5, CBX1, CPTP,
HERPUD1, SLC1A4, GNE, SLC31A1, GNG5, PPP1R16B, NCDN, TTLL1, NCAN, NCS1, SPMIP1, UBAP2, SLC7A5, FAAP24, ARPP19, TRAF3, FPGS, NKIRAS1, GPSM1, RWDD4, LTBP4, ODC1, CCNYL1, C18orf54, VEGFA,
USP10, SCAP, SLC38A10, PPP1R2, STRAP, CGGBP1, EIF4E, LRATD2, CMPK2, LNX2, ALG2, SNPH, RRP15, DHCR24, NUP210, SPCS2, PLCL2, ISCA1, PPP2R2A, TUBA1C, FBLN2, COMMD5, SEPHS2, PEX5L, SELENON,
GPR85, IKBIP, RMDN3, NTMT1, VAPA, INA, SESN2, DPYSL2, NDUFB3, OSTN, LHFPL2, MARK2, KBTBD4, DUSP7, MED22, MMP17, OPRL1, TMEM43, FAM220A, XBP1, ABHD8, G0S2, ARL4D, COMMD2, EXT2,
CPPED1, SF3B6, GBX1, PEDS1, CSRNP2, POLR2D, TIMCC, RRAGA, ADGRA3, SAR1B, TATDN2, HDAC2, FBXO42, NOA1, TAP2, ZNF639, PSMD7, PCYOX1, FAM107B, MMP15, CNNM4, TACO1, POU6F1, CRLS1, ASB8,
MEN1, RASSF3, EGLN1, KDM2B, H2AZ1, GLCE, BCL9L, UCK2, MINPP1, DNAJB1, ATCAY, SBF1, STC2, CHAC1, EIF1AD, TXNDC15, ATF3, COQ10B, DTX4, CHRNB2, SNRNP35, RAB3D, CNOT12, IER3IP1, MAP6D1,
ZNF703, IL11RA, MESD, NRBF2, ENOPH1, EI24, ZBED3, TWF1, HSPB8, WEE1, RPRD1B, VSTM2L, SERTAD3, FITM2, OGFRL1, NFE2L2, IL17RC, MTHFR, AKIRIN1, PTGES3, CNBP, SPATA2, PRAG1, PCTP, HSP90AA1,
CACTIN, CTR9, MMP11, ZNFX1, ARF4, EXTL1, CYB5R1, LMAN2, TRIM35, SIAH2, CCNJ, MAP2K1, ABCB10, MON1A, YARS1, JDP2, NEUROD6, SLAIN1, CHLSN, ACSL6, TEX30, HASPIN, RUSC1, CORO2B, POLR3G,
TRMT2A, MAGOHB, LONRF1, HMX2, UBE2G2, DGCR2, G3BP1, NAP1L5, ANO8, NARS1, RCC1, CITED2, TPCN1, ST6GALNAC6, TMEM41A, DYNLL1, FZD4, MRPL46, PTRH2, WFS1, TAF3, RPIA, RAB11A, SAP30, MORF4L1,
VCP, DDIT4, RAB4A, ZCCHC9, GPT2, TNFAIP1, MED18, PSAT1, CALM2, INTS14, SCRIB, RPS6KA4, PRKCZ, NUP62, LRP5, ROM1, FAM53B, ARHGAP39, GDF15, PSMG2, STK32C, APH1B, AGFG2, STX2, TMEM128,
DHX32, ARL6, AARS1, LOXL3, NOP16, PPP2CA, MYLIP, RPP25, L1TD1, TRIB3, PFN2, TPRN, OSTM1, PSME3, SLC16A10, VANGL2, RPL7L1, CCND1, CCND3, ITPA, YWHAG, HSPA5, NUDCD2, ADARB1, MAPKAPK5,
RNF4, NFE2L1, RRS1, CKAP4, GOT1, CAMKK1, GRB2, SMPD3, C4orf46, ICMT, PDIA4, TRIM62, DUSP8, GEMIN6, TLCD3A, HEXIM1, CLEC16A, AMZ1, PIP5K1C, DPP3, CDCA8, RIMS4, TYRO3, CUL2, WDR82,
GALNT2, THAP11, CLSTN1, SCO1, MAPK14, SACK1D, MOGS, PSPH, TSPYL4, ARHGEF7, SIGMAR1, MXRA7, SRXN1, POLR2M, PDXK, SIRAL1, CDSN, TSPAN3, SCAF4, PLEKHH3, SPATS2, ANKRD9

Gene list: GSE167324_2_v_0_eif4e_mouse
n2a ko vehicle rna seq cell line neuro 2a neuroblastoma eif4e3 dmso 2hrs vs n2a ko torin1 rna seq cell line neuro 2a neuroblastoma eif4e3 2hrs (RummaGEO, )
Study: GSE167324
Link: https://rummageo.com/term-search?q=GSE167324
